Organism: Homo sapiens
Source: Harmonizome dataset DeepCoverMOA Drug Mechanisms of Action
Set type: drug perturbation
Association: gene-small molecule associations by differential expression of gene following small molecule perturbation
Measurement: protein expression by mass spectrometry

High expression (100):
- TMEM59 (transmembrane protein 59)
- APOB (apolipoprotein B)
- F5 (coagulation factor V)
- TNFRSF10D (TNF receptor superfamily member 10d)
- PAH (phenylalanine hydroxylase)
- NR4A2 (nuclear receptor subfamily 4 group A member 2)
- LAPTM4A (lysosomal protein transmembrane 4 alpha)
- ITM2B (integral membrane protein 2B)
- NR4A1 (nuclear receptor subfamily 4 group A member 1)
- NDFIP1 (Nedd4 family interacting protein 1)
- TNFRSF10B (TNF receptor superfamily member 10b)
- PIP (prolactin induced protein)
- RNF149 (ring finger protein 149)
- NDFIP2 (Nedd4 family interacting protein 2)
- CDC37 (cell division cycle 37, HSP90 cochaperone)
- CLK1 (CDC like kinase 1)
- NCOA4 (nuclear receptor coactivator 4)
- CCDC158 (coiled-coil domain containing 158)
- PLEKHH2 (pleckstrin homology, MyTH4 and FERM domain containing H2)
- DUSP4 (dual specificity phosphatase 4)
- SGSH (N-sulfoglucosamine sulfohydrolase)
- ITM2C (integral membrane protein 2C)
- GDF15 (growth differentiation factor 15)
- IFNGR1 (interferon gamma receptor 1)
- APOE (apolipoprotein E)
- POLR1D (RNA polymerase I and III subunit D)
- EIF4EBP2 (eukaryotic translation initiation factor 4E binding protein 2)
- RNF130 (ring finger protein 130)
- RELB (RELB proto-oncogene, NF-kB subunit)
- CCNT2 (cyclin T2)
- TSPAN3 (tetraspanin 3)
- MAP4 (microtubule associated protein 4)
- HBA1 (hemoglobin subunit alpha 1)
- SPPL2B (signal peptide peptidase like 2B)
- SPINT2 (serine peptidase inhibitor, Kunitz type 2)
- MIB2 (MIB E3 ubiquitin protein ligase 2)
- GINM1 (glycosylated integral membrane protein 1)
- MAP1LC3B2 (microtubule associated protein 1 light chain 3 beta 2)
- NRP1 (neuropilin 1)
- E2F3 (E2F transcription factor 3)
- DAP (death associated protein)
- RNASE4 (ribonuclease A family member 4)
- NAXD (NAD(P)HX dehydratase)
- FBXO10 (F-box protein 10)
- MR1 (major histocompatibility complex, class I-related)
- ICAM5 (intercellular adhesion molecule 5)
- NTSR1 (neurotensin receptor 1)
- MLYCD (malonyl-CoA decarboxylase)
- UGCG (UDP-glucose ceramide glucosyltransferase)
- VTN (vitronectin)
- GM2A (ganglioside GM2 activator)
- COL14A1 (collagen type XIV alpha 1 chain)
- C1QTNF3 (C1q and TNF related 3)
- SEC14L2 (SEC14 like lipid binding 2)
- IGFBP5 (insulin like growth factor binding protein 5)
- AREG (amphiregulin)
- RNF13 (ring finger protein 13)
- CPN1 (carboxypeptidase N subunit 1)
- SLC39A3 (solute carrier family 39 member 3)
- CDCP1 (CUB domain containing protein 1)
- SH3YL1 (SH3 and SYLF domain containing 1)
- CYP4V2 (cytochrome P450 family 4 subfamily V member 2)
- TTC14 (tetratricopeptide repeat domain 14)
- SERINC1 (serine incorporator 1)
- PLAU (plasminogen activator, urokinase)
- TAX1BP1 (Tax1 binding protein 1)
- IL10RB (interleukin 10 receptor subunit beta)
- DAPK1 (death associated protein kinase 1)
- PREX1 (phosphatidylinositol-3,4,5-trisphosphate dependent Rac exchange factor 1)
- CD63 (CD63 molecule)
- TMED3 (transmembrane p24 trafficking protein 3)
- ORC1 (origin recognition complex subunit 1)
- CERK (ceramide kinase)
- ADIPOR1 (adiponectin receptor 1)
- ERN1 (endoplasmic reticulum to nucleus signaling 1)
- ZNF805 (zinc finger protein 805)
- MYO18B (myosin XVIIIB)
- ATF3 (activating transcription factor 3)
- PLEK (pleckstrin)
- BMERB1 (bMERB domain containing 1)
- MTG2 (mitochondrial ribosome associated GTPase 2)
- NGRN (neugrin, neurite outgrowth associated)
- SLC7A11 (solute carrier family 7 member 11)
- FBXL6 (F-box and leucine rich repeat protein 6)
- FTH1 (ferritin heavy chain 1)
- PLEC (plectin)
- F2 (coagulation factor II, thrombin)
- MKNK2 (MAPK interacting serine/threonine kinase 2)
- NRXN3 (neurexin 3)
- BRD9 (bromodomain containing 9)
- CLK4 (CDC like kinase 4)
- SESN2 (sestrin 2)
- SIRT7 (sirtuin 7)
- B4GALT5 (beta-1,4-galactosyltransferase 5)
- UNKL (unk like zinc finger)
- MISO1 (mitochondrial inner membrane subdomain organizer 1)
- IGFBP3 (insulin like growth factor binding protein 3)
- GPATCH2L (G-patch domain containing 2 like)
- SQSTM1 (sequestosome 1)
- HTD2 (hydroxyacyl-thioester dehydratase type 2)

Low expression (99):
- SFXN5 (sideroflexin 5)
- MT2A (metallothionein 2A)
- RNF4 (ring finger protein 4)
- BHLHE40 (basic helix-loop-helix family member e40)
- MT1F (metallothionein 1F)
- RAD51AP1 (RAD51 associated protein 1)
- NABP1 (nucleic acid binding protein 1)
- EGR1 (early growth response 1)
- TPGS2 (tubulin polyglutamylase complex subunit 2)
- SAPCD2 (suppressor APC domain containing 2)
- SAYSD1 (SAYSVFN motif domain containing 1)
- SPATA2L (spermatogenesis associated 2 like)
- RTL8C (retrotransposon Gag like 8C)
- CDKN3 (cyclin dependent kinase inhibitor 3)
- NR1D1 (nuclear receptor subfamily 1 group D member 1)
- CBLC (Cbl proto-oncogene C)
- POLH (DNA polymerase eta)
- ATF6B (activating transcription factor 6 beta)
- NEU1 (neuraminidase 1)
- SLF1 (SMC5/6 complex localization factor 1)
- SYNE4 (spectrin repeat containing nuclear envelope family member 4)
- SIX5 (SIX homeobox 5)
- MRPL20 (mitochondrial ribosomal protein L20)
- RHOBTB3 (Rho related BTB domain containing 3)
- KMT5A (lysine methyltransferase 5A)
- YAE1 (YAE1 maturation factor of ABCE1)
- ARHGAP23 (Rho GTPase activating protein 23)
- ZNF552 (zinc finger protein 552)
- IER2 (immediate early response 2)
- AMN1 (antagonist of mitotic exit network 1 homolog)
- ZNF226 (zinc finger protein 226)
- CEP55 (centrosomal protein 55)
- DYNC2I2 (dynein 2 intermediate chain 2)
- PSRC1 (proline and serine rich coiled-coil 1)
- ZGRF1 (zinc finger GRF-type containing 1)
- NES (nestin)
- PRELID1 (PRELI domain containing 1)
- GREB1 (growth regulating estrogen receptor binding 1)
- UBE2T (ubiquitin conjugating enzyme E2 T)
- BRWD1 (bromodomain and WD repeat domain containing 1)
- UHRF1 (ubiquitin like with PHD and ring finger domains 1)
- SYTL3 (synaptotagmin like 3)
- DAAM1 (dishevelled associated activator of morphogenesis 1)
- CSRP2 (cysteine and glycine rich protein 2)
- CDT1 (chromatin licensing and DNA replication factor 1)
- CDCA4 (cell division cycle associated 4)
- AHI1 (Abelson helper integration site 1)
- ESCO2 (establishment of sister chromatid cohesion N-acetyltransferase 2)
- CDCA7 (cell division cycle associated 7)
- FNIP1 (folliculin interacting protein 1)
- MGA (MAX dimerization protein MGA)
- UBE2C (ubiquitin conjugating enzyme E2 C)
- ZC3H10 (zinc finger CCCH-type containing 10)
- LCORL (ligand dependent nuclear receptor corepressor like)
- H3C1 (H3 clustered histone 1)
- DZIP3 (DAZ interacting zinc finger protein 3)
- PIAS3 (protein inhibitor of activated STAT 3)
- IVNS1ABP (influenza virus NS1A binding protein)
- AMD1 (adenosylmethionine decarboxylase 1)
- STK17B (serine/threonine kinase 17b)
- ZNF367 (zinc finger protein 367)
- TNFRSF12A (TNF receptor superfamily member 12A)
- CDC25C (cell division cycle 25C)
- PROSER3 (proline and serine rich 3)
- AKAP12 (A-kinase anchoring protein 12)
- CRADD (CARD and death domain containing adaptor protein)
- ARHGEF39 (Rho guanine nucleotide exchange factor 39)
- CTNNAL1 (catenin alpha like 1)
- HELLS (helicase, lymphoid specific)
- RFWD3 (ring finger and WD repeat domain 3)
- NR2C1 (nuclear receptor subfamily 2 group C member 1)
- PPP2R1B (protein phosphatase 2 scaffold subunit Abeta)
- SUV39H1 (SUV39H1 histone lysine methyltransferase)
- BTBD9 (BTB domain containing 9)
- KDM4C (lysine demethylase 4C)
- CEP72 (centrosomal protein 72)
- UBE2J1 (ubiquitin conjugating enzyme E2 J1)
- MT1E (metallothionein 1E)
- CEP97 (centrosomal protein 97)
- RGS3 (regulator of G protein signaling 3)
- PRELID3B (PRELI domain containing 3B)
- F3 (coagulation factor III, tissue factor)
- PEG10 (paternally expressed 10)
- KIF1B (kinesin family member 1B)
- DEPDC7 (DEP domain containing 7)
- DEPDC1 (DEP domain containing 1)
- ABCA7 (ATP binding cassette subfamily A member 7)
- CXXC5 (CXXC finger protein 5)
- MACIR (macrophage immunometabolism regulator)
- NLGN2 (neuroligin 2)
- HOXB9 (homeobox B9)
- CRYBG2 (crystallin beta-gamma domain containing 2)
- ZNF165 (zinc finger protein 165)
- DIXDC1 (DIX domain containing 1)
- PROS1 (protein S)
- ZNF611 (zinc finger protein 611)
- DCLRE1A (DNA cross-link repair 1A)
- SMIM12 (small integral membrane protein 12)
- CCDC14 (coiled-coil domain containing 14)

Set: Momelotinib
Link: https://pubchem.ncbi.nlm.nih.gov/compound/25062766
